Organism: Homo sapiens
Source: Enrichr library LINCS L1000 Chem Pert Consensus Sigs
Set type: genes differentially expressed after treatment with a drug or compound
Resource: https://maayanlab.cloud/sigcom-lincs/#/Download

Up-regulated or higher (250):
ABCD3 ACOT9 ADAM9 ADH1B AK4 ALB ALDH1A3 ANPEP AP1S2 ARF6 ARG2 ARHGAP29 ARHGDIB ARL1 ARPC3 ASPM ASXL2 ATP6V1D ATXN1 AXL AZGP1 BACE2 BIK BLVRB C1S
C6 C7 CAPZA2 CARD10 CAV1 CAV2 CAVIN1 CCDC86 CCNB2 CD52 CD58 CDC20 CDH3 CDK14 CFI CHST15 CIT CLCA2 COA3 COBL COG2 COL3A1 CPVL CUL4A CXCL13
CXCL9 CYP3A5 DCAF6 DCN DEPDC1 DHRS3 DLGAP5 DPYSL3 DRAM1 DSE DSG2 DYNLL1 DYNLT1 EAPP EDEM3 EFEMP1 EFR3A ELK3 ELOVL2 EPHA3 EPN2 EXOSC4 F12 FABP4 FAM3C
FAT1 FGFR4 FKBP14 FLRT2 FOXF1 FOXF2 FST FSTL1 FUCA1 FXYD3 GAL GC GLIPR1 GNAI1 GNG12 GPRC5A GPX1 GPX3 GSAP GSPT1 GSTA1 GTF2H5 HACD1 HEATR1 HHEX
HLA-DQA1 HLA-DQB1 HMGB2 HOPX HS3ST1 ID3 IFI16 IFITM3 IFT57 IGFBP1 IGFBP6 IGSF3 ITGA6 JADE2 KANK2 KCTD12 KDELR3 KIF20A KRT18 KRT19 LAMB1 LAMC1 LBP LOX LOXL2
LPL LSM5 LUM LYPLA1 LYRM4 MALL MAMLD1 MAN1C1 MAOA MAPK13 MAT2B MCUB MET MFAP4 MFHAS1 MGAT2 MGP MMP16 MN1 MRPL57 MRPS16 MSMB MYH10 MYLK NACC2
NAT1 NBL1 NDUFB1 NES NKX3-1 NPR3 NUP37 PBX1 PCID2 PCLAF PDE8B PDGFC PDHX PEX11A PHLDA1 PLA2G2A PLAT PLBD1 PLEK2 POLE2 PPP1R1A PPP1R3C PRKAR2B PTGIS PTPN13
PTPRE PTTG1 PUDP PUS7 RAB11A RAB13 RAB4A RAP1A RAP2B RBM3 RBPMS RBX1 RGS4 RIN2 RPS27L SELENBP1 SERPINA3 SERPINB9 SERPINE2 SERPING1 SFRP1 SFTPA2 SFTPD SHROOM2 SKAP2
SKP2 SLC16A1 SLC1A3 SLC25A24 SLC38A1 SMS SNRPG SNX10 SPARCL1 SPDL1 SPINK2 SPON2 SRPX SSH1 STAT3 STK10 STK17A SYNM TDO2 TEAD4 TFAP2C TFPI2 TGIF1 TGM2 THBS1
TLR4 TMED5 TMEM123 TMEM14B TMPRSS2 TMT1A TNFRSF10B TOM1L1 TPM1 TPST2 TRIP6 TSPAN5 TWF1 UBE3C UBL5 VAMP5 VAMP8 VCAN WNK1 WSB2 WWC3 WWTR1 ZBTB1 ZCCHC24 ZHX2

Down-regulated or lower (244):
ACSF2, ACSM3, ADAM28, AGTPBP1, AGTR1, AKR1C3, ALAD, ANK2, ANKRD36, AOC1, AQP3, ARPP19, ASNS, ATF4, AZU1, BCAM, BCAS3, BCL2A1, BHLHE41, BID, BIRC3, BPI, BSPRY, BTK, CA4,
CACNA2D2, CACNA2D3, CALB1, CAMLG, CAPN3, CAST, CDC45, CDK4, CDK5RAP3, CDK6, CDKN2A, CEACAM8, CEBPB, CHGB, CHRNA3, CLASRP, CLDN10, CLIC5, COL18A1, COL9A2, COQ8A, COXFA4L2, CP, CPM, CRIP1,
CRIP2, CRK, CST1, CTSA, CXCL2, CXCL3, CXCL5, CXXC1, DACH1, DCTN2, DDIT3, DDIT4, DEPTOR, DHCR7, DHRS2, DNAJB1, DSTN, EIF5A, ELANE, ELOVL4, EMX2, ENO2, ENPP2, EPHX1, ERBB4,
FAM171A1, FLNA, FOXG1, G0S2, G6PD, GALNT6, GAPDH, GATA3, GATM, GCH1, GDI1, GGH, GOLGA8A, GOLGA8H, GPC4, GPI, GPM6B, GPX2, GRIA2, GSDMB, HBB, HDHD3, HMGCS1, HMOX1, HOXB6,
HPGD, HSPA1A, HSPA2, IARS2, IDI1, IFI44, IFI44L, IFI6, IFIT1, IGFBP2, IKZF1, IL1RN, INHBA, INSIG1, INSM1, INSR, ISG15, JAM3, JUNB, JUND, JUP, KIT, KLF6, KLF7, KLHL21,
KLHL24, KLK6, KRT20, KYNU, L1CAM, LAMP5, LCN2, LGALS3BP, LGR5, LPAR1, LRRN3, LSS, LY75, LZTS3, MAL, MAN1A1, MAP2K2, MCCC1, MEOX1, MMD, MMP12, MMP7, MMP9, MSMO1, MTHFD2,
MUC5B, MX1, MYO15B, NCALD, NCAM1, NDRG2, NDUFV1, NEDD9, NOTCH3, NPIPA1, NRCAM, NSDHL, NTRK2, NTS, OLFM4, OS9, PAN2, PARP6, PCDH9, PCSK1, PDGFD, PELI2, PFKL, PGAM1, PGGHG,
PHYH, PIGR, PIK3R1, PIP5K1B, PLLP, PLXND1, POU4F1, PPA1, PRAME, PRPF4, PRTN3, PSAP, PTPRO, PTX3, QPCT, QPRT, RAB11FIP2, RAP1GAP, RCBTB2, RELB, RFK, RGS3, RNASE2, ROBO1, RPS4Y1,
S100P, SCGB1D2, SEC31B, SELE, SEMA4C, SEMA6A, SGPL1, SH3YL1, SLC12A2, SLC1A4, SLC25A1, SLC3A2, SLCO3A1, SLPI, SNAP25, SNX11, SOBP, SQLE, STUB1, SYT1, TAC1, TASP1, TCIM, TCN1, TENT5A,
TESC, TFF3, TIAM1, TMEM176A, TMEM63A, TNFAIP2, TRAT1, TSPYL5, TXN, TYRP1, UCHL1, UCP2, VAV3, VCAM1, VLDLR, WFDC2, WIPI1, ZNF551, ZNF586

Set: SA-419083
